SBI-0640756_A549
Homo sapiens, Harmonizome dataset Tahoe Therapeutics Tahoe 100M Perturbation Atlas

SBI-0640756 perturbation in A549 cell line (Tahoe Therapeutics)

Set type: drug perturbation
Association: gene-drug perturbation associations by differential expression of gene following drug perturbation
Measurement: gene expression by RNA-seq

Increased expression (100):
HSP90AB1 RPL4 HSP90AA1 AKAP12 PFKFB3 EIF4A1 AKAP13 RPS3 MCTP1 RPL13A RPS12 PABPC1 EEF2 RPS2 NR4A1 NRIP1 USP47 ANGPTL4 ARHGAP26 HSPA8 SLC38A2 PPP1R15A RPS17 STC1 PRRC2C
TLN1 HNRNPA1 TLE4 RPL3 TMEM87A UBC DGKD RPS18 ROBO1 WWOX MIDEAS TIMP2 BMP6 NMT1 CRIM1 ATP11A APLP2 SUPT5H AXL PDE4B TBC1D22A CYP24A1 EIF4B R3HDM1 CNOT8
FAM107B SPIDR HMGN2 DCAF7 CEP290 PCBP2 PSMD3 CLU BRD2 CMSS1 MT1X EPAS1 SERINC1 MAP7 CCDC146 EIF3A CACYBP RBPMS WDPCP NFE2L1 ADAMTS9 CNTN1 SOX9 KDM6B CHMP5
CMIP ARHGEF1 ANKHD1 MYC PPP2R1A CALM1 TBC1D1 MAMLD1 FAM219A TFPI CA8 KLF13 RB1CC1 NIN NOLC1 ANKRD36C PNO1 SH3BP5 MICAL2 UBE3D MAN1A2 SNX29 PPP6R1 HSPA4 SYNCRIP

Decreased expression (100):
GAPDH, ANXA2, TMSB10, IGFBP3, MDM2, IGFBP4, ACTG1, HSPA5, PDE4D, VIM, AHNAK, RPS6, HSP90B1, LDHA, VCL, KRT81, EFNA5, RAB1A, CD55, S100A10, EGFR, THSD4, SIPA1L3, NDRG1, PAPPA,
SPAG9, IQGAP1, SERPINE1, CA12, PDE10A, AKR1C2, RPS19, RAI14, PTMA, ZBTB20, GPC6, RPS16, SLC35F3, MAML3, MAP1B, S100A6, RPLP1, RPLP0, NRG1, GFPT1, EHBP1, SBF2, TOP2A, OSMR, TPT1,
RNF213, LIMCH1, PHLDB2, USP3, ABTB3, SEC31A, GBE1, FLNB, POTEF, HMGA2, CLTC, RPL8, LPP, TNS3, PALLD, CCDC88A, FBXO11, PKM, PFN1, ZCCHC7, SOD2, TPM4, TCF12, AKR1B1, MYO1E,
PGK1, TAS2R14, MORF4L2, LMAN1, KCNMA1, KRT7, IGFBP1, EPS8, ALDH1A1, IGF1R, ERN1, RIN2, YWHAZ, RPS23, ACTN4, IER3, EIF1, GNB1, TMOD3, PTPRJ, PRKCA, AKT3, CANX, HMGA1, ASAP1
